BRD-A09719808_NCGC00188536-01_A375_24.0_h_10.0_um
Homo sapiens, Harmonizome dataset LINCS L1000 CMAP Signatures of Differentially Expressed Genes for Small Molecules

Set type: small molecule perturbation
Association: gene-small molecule associations by differential expression of gene following small molecule perturbation
Measurement: gene expression by L1000 assay

Increased expression (144):
- PTGER4 (prostaglandin E receptor 4)
- SOX9 (SRY-box transcription factor 9)
- H2BC10 (H2B clustered histone 10)
- KRT23 (keratin 23)
- PTPRC (protein tyrosine phosphatase receptor type C)
- DUSP5 (dual specificity phosphatase 5)
- GPM6B (glycoprotein M6B)
- MYC (MYC proto-oncogene, bHLH transcription factor)
- PAPSS2 (3'-phosphoadenosine 5'-phosphosulfate synthase 2)
- ZNF532 (zinc finger protein 532)
- DNAJB1 (DnaJ heat shock protein family (Hsp40) member B1)
- CITED2 (Cbp/p300 interacting transactivator with ED-rich tail 2)
- PLAU (plasminogen activator, urokinase)
- RTN2 (reticulon 2)
- OSR2 (odd-skipped related transciption factor 2)
- ID2 (inhibitor of DNA binding 2)
- KCNJ2 (potassium inwardly rectifying channel subfamily J member 2)
- TFPI2 (tissue factor pathway inhibitor 2)
- XIST (X inactive specific transcript)
- ID3 (inhibitor of DNA binding 3)
- SOCS2 (suppressor of cytokine signaling 2)
- KLF11 (KLF transcription factor 11)
- CHI3L1 (chitinase 3 like 1)
- DUSP1 (dual specificity phosphatase 1)
- KLF4 (KLF transcription factor 4)
- MYBL1 (MYB proto-oncogene like 1)
- EPAS1 (endothelial PAS domain protein 1)
- FOSB (FosB proto-oncogene, AP-1 transcription factor subunit)
- FILIP1L (filamin A interacting protein 1 like)
- KLF6 (KLF transcription factor 6)
- SH3BGRL (SH3 domain binding glutamate rich protein like)
- ODC1 (ornithine decarboxylase 1)
- RHOB (ras homolog family member B)
- TYROBP (transmembrane immune signaling adaptor TYROBP)
- TNFAIP3 (TNF alpha induced protein 3)
- CNN3 (calponin 3)
- EGR1 (early growth response 1)
- JUNB (JunB proto-oncogene, AP-1 transcription factor subunit)
- NR4A1 (nuclear receptor subfamily 4 group A member 1)
- SDC1 (syndecan 1)
- NLRP2 (NLR family pyrin domain containing 2)
- NEK3 (NIMA related kinase 3)
- H2BC8 (H2B clustered histone 8)
- HSPA6 (heat shock protein family A (Hsp70) member 6)
- NT5E (5'-nucleotidase ecto)
- GADD45A (growth arrest and DNA damage inducible alpha)
- PMAIP1 (phorbol-12-myristate-13-acetate-induced protein 1)
- H3-3B (H3.3 histone B)
- HES1 (hes family bHLH transcription factor 1)
- H2AC8 (H2A clustered histone 8)
- H2AC6 (H2A clustered histone 6)
- CDKN1A (cyclin dependent kinase inhibitor 1A)
- RAPGEF5 (Rap guanine nucleotide exchange factor 5)
- EDN1 (endothelin 1)
- LAPTM5 (lysosomal protein transmembrane 5)
- HBEGF (heparin binding EGF like growth factor)
- H2BC12 (H2B clustered histone 12)
- FXYD6 (FXYD domain containing ion transport regulator 6)
- CCL4 (C-C motif chemokine ligand 4)
- CCN2 (cellular communication network factor 2)
- CAV1 (caveolin 1)
- TMSB15A (thymosin beta 15A)
- RRM2 (ribonucleotide reductase regulatory subunit M2)
- H2BC4 (H2B clustered histone 4)
- SNAI2 (snail family transcriptional repressor 2)
- DNMT3A (DNA methyltransferase 3 alpha)
- HSPA1A (heat shock protein family A (Hsp70) member 1A)
- DUSP2 (dual specificity phosphatase 2)
- FRZB (frizzled related protein)
- DEPP1 (DEPP autophagy regulator 1)
- IER5 (immediate early response 5)
- VEGFA (vascular endothelial growth factor A)
- H2BC6 (H2B clustered histone 6)
- CPM (carboxypeptidase M)
- HSPH1 (heat shock protein family H (Hsp110) member 1)
- KCTD12 (potassium channel tetramerization domain containing 12)
- CRABP1 (cellular retinoic acid binding protein 1)
- PPP1R15A (protein phosphatase 1 regulatory subunit 15A)
- MAFF (MAF bZIP transcription factor F)
- NGRN (neugrin, neurite outgrowth associated)
- TPM1 (tropomyosin 1)
- IGFBP5 (insulin like growth factor binding protein 5)
- TMEM158 (transmembrane protein 158)
- CA2 (carbonic anhydrase 2)
- RGCC (regulator of cell cycle)
- CCN1 (cellular communication network factor 1)
- IRF8 (interferon regulatory factor 8)
- FGFR2 (fibroblast growth factor receptor 2)
- FOS (Fos proto-oncogene, AP-1 transcription factor subunit)
- HILPDA (hypoxia inducible lipid droplet associated)
- PDE4B (phosphodiesterase 4B)
- MMP3 (matrix metallopeptidase 3)
- HLA-DQA1 (major histocompatibility complex, class II, DQ alpha 1)
- TFRC (transferrin receptor)
- IER2 (immediate early response 2)
- H2BC21 (H2B clustered histone 21)
- KRT15 (keratin 15)
- APOD (apolipoprotein D)
- CXCR4 (C-X-C motif chemokine receptor 4)
- EFHD1 (EF-hand domain family member D1)
- MEIS2 (Meis homeobox 2)
- ID1 (inhibitor of DNA binding 1)
- SIK1 (salt inducible kinase 1)
- H2BC5 (H2B clustered histone 5)
- ADIRF (adipogenesis regulatory factor)
- TSPAN7 (tetraspanin 7)
- CYP1B1 (cytochrome P450 family 1 subfamily B member 1)
- ASS1 (argininosuccinate synthase 1)
- CD40 (CD40 molecule)
- ATF3 (activating transcription factor 3)
- RGS1 (regulator of G protein signaling 1)
- COL2A1 (collagen type II alpha 1 chain)
- IFRD1 (interferon related developmental regulator 1)
- RGS2 (regulator of G protein signaling 2)
- GPNMB (glycoprotein nmb)
- IGFBP7 (insulin like growth factor binding protein 7)
- CPE (carboxypeptidase E)
- PELI1 (pellino E3 ubiquitin protein ligase 1)
- ZFP36 (ZFP36 zinc finger CCCH-type)
- ARMCX1 (armadillo repeat containing X-linked 1)
- H2BC7 (H2B clustered histone 7)
- GJA1 (gap junction protein alpha 1)
- FBXL12 (F-box and leucine rich repeat protein 12)
- SPON1 (spondin 1)
- H2BC12L (H2B clustered histone 12 like)
- MMP1 (matrix metallopeptidase 1)
- RGS16 (regulator of G protein signaling 16)
- ACKR3 (atypical chemokine receptor 3)
- H1-2 (H1.2 linker histone, cluster member)
- CLDN3 (claudin 3)
- SLC16A2 (solute carrier family 16 member 2)
- SRGN (serglycin)
- GADD45B (growth arrest and DNA damage inducible beta)
- 1060P11.3
- H2BC9 (H2B clustered histone 9)
- CRIM1 (cysteine rich transmembrane BMP regulator 1)
- ZFP36L1 (ZFP36 like 1 zinc finger CCCH-type)
- STC1 (stanniocalcin 1)
- NR4A2 (nuclear receptor subfamily 4 group A member 2)
- KLF10 (KLF transcription factor 10)
- JUN (Jun proto-oncogene, AP-1 transcription factor subunit)
- GRB7 (growth factor receptor bound protein 7)
- CHAC1 (ChaC glutathione specific gamma-glutamylcyclotransferase 1)
- AMOTL2 (angiomotin like 2)

Decreased expression (111):
- AARS1 (alanyl-tRNA synthetase 1)
- ABHD2 (abhydrolase domain containing 2, acylglycerol lipase)
- ACSL1 (acyl-CoA synthetase long chain family member 1)
- ADD3 (adducin 3)
- AKR1C1 (aldo-keto reductase family 1 member C1)
- AKR1C2 (aldo-keto reductase family 1 member C2)
- AKR1C3 (aldo-keto reductase family 1 member C3)
- ALDH1A1 (aldehyde dehydrogenase 1 family member A1)
- ALDOC (aldolase, fructose-bisphosphate C)
- AMDHD2 (amidohydrolase domain containing 2)
- ANGPT1 (angiopoietin 1)
- ARL6IP5 (ARF like GTPase 6 interacting protein 5)
- ASPH (aspartate beta-hydroxylase)
- ATP6V0E2 (ATPase H+ transporting V0 subunit e2)
- ATP6V1D (ATPase H+ transporting V1 subunit D)
- B3GNT1
- BCR (BCR activator of RhoGEF and GTPase)
- BNIP3L (BCL2 interacting protein 3 like)
- BST2 (bone marrow stromal cell antigen 2)
- BTN3A2 (butyrophilin subfamily 3 member A2)
- C3 (complement C3)
- CCDC85B (coiled-coil domain containing 85B)
- CD59 (CD59 molecule (CD59 blood group))
- CDC25B (cell division cycle 25B)
- CDH2 (cadherin 2)
- CFI (complement factor I)
- CHPT1 (choline phosphotransferase 1)
- CKAP4 (cytoskeleton associated protein 4)
- CLCN3 (Cl-/H+ antiporter 3)
- CLTC (clathrin heavy chain)
- CMTM6 (CKLF like MARVEL transmembrane domain containing 6)
- CPD (carboxypeptidase D)
- CPNE3 (copine 3)
- CTSB (cathepsin B)
- CXCL1 (C-X-C motif chemokine ligand 1)
- CYFIP2 (cytoplasmic FMR1 interacting protein 2)
- DCXR (dicarbonyl and L-xylulose reductase)
- ECI2 (enoyl-CoA delta isomerase 2)
- ERBB3 (erb-b2 receptor tyrosine kinase 3)
- ETFB (electron transfer flavoprotein subunit beta)
- FADS1 (fatty acid desaturase 1)
- GALNT2 (polypeptide N-acetylgalactosaminyltransferase 2)
- GAS7 (growth arrest specific 7)
- GDE1 (glycerophosphodiester phosphodiesterase 1)
- GFUS (GDP-L-fucose synthase)
- GSTT1 (glutathione S-transferase theta 1)
- HLA-DRA (major histocompatibility complex, class II, DR alpha)
- HOXC6 (homeobox C6)
- HSDL2 (hydroxysteroid dehydrogenase like 2)
- IDH1 (isocitrate dehydrogenase (NADP(+)) 1)
- IL6ST (interleukin 6 cytokine family signal transducer)
- IMPA2 (inositol monophosphatase 2)
- KDM5B (lysine demethylase 5B)
- KIF1B (kinesin family member 1B)
- KLHL9 (kelch like family member 9)
- KYNU (kynureninase)
- LAMC1 (laminin subunit gamma 1)
- LEF1 (lymphoid enhancer binding factor 1)
- LPGAT1 (lysophosphatidylglycerol acyltransferase 1)
- LRBA (LPS responsive beige-like anchor protein)
- MAGED1 (MAGE family member D1)
- ME1 (malic enzyme 1)
- MGP (matrix Gla protein)
- MLF1 (myeloid leukemia factor 1)
- MSRB2 (methionine sulfoxide reductase B2)
- MVP (major vault protein)
- MYH10 (myosin heavy chain 10)
- NEK7 (NIMA related kinase 7)
- NIPSNAP1 (nipsnap homolog 1)
- NISCH (nischarin)
- NNMT (nicotinamide N-methyltransferase)
- NPC2 (NPC intracellular cholesterol transporter 2)
- NQO1 (NAD(P)H quinone dehydrogenase 1)
- NRIP1 (nuclear receptor interacting protein 1)
- OAT (ornithine aminotransferase)
- OSBPL8 (oxysterol binding protein like 8)
- PLAT (plasminogen activator, tissue type)
- POLD4 (DNA polymerase delta 4, accessory subunit)
- PPP1CA (protein phosphatase 1 catalytic subunit alpha)
- PRKCD (protein kinase C delta)
- PWP1 (PWP1 homolog, endonuclein)
- QPCT (glutaminyl-peptide cyclotransferase)
- RPL38 (ribosomal protein L38)
- RPS11 (ribosomal protein S11)
- SEC23A (SEC23 homolog A, COPII component)
- SERP1 (stress associated endoplasmic reticulum protein 1)
- SKAP2 (src kinase associated phosphoprotein 2)
- SLC1A1 (solute carrier family 1 member 1)
- SLC26A2 (solute carrier family 26 member 2)
- SLC7A11 (solute carrier family 7 member 11)
- SORD (sorbitol dehydrogenase)
- SREBF1 (sterol regulatory element binding transcription factor 1)
- SRPX (sushi repeat containing protein X-linked)
- STUB1 (STIP1 homology and U-box containing protein 1)
- SVIL (supervillin)
- TBC1D9 (TBC1 domain family member 9)
- TBL1X (transducin beta like 1 X-linked)
- TCN1 (transcobalamin 1)
- TFAP2B (transcription factor AP-2 beta)
- TFPI (tissue factor pathway inhibitor)
- TLR4 (toll like receptor 4)
- TMX4 (thioredoxin related transmembrane protein 4)
- TOM1L1 (target of myb1 like 1 membrane trafficking protein)
- TOP2B (DNA topoisomerase II beta)
- TPD52L1 (TPD52 like 1)
- TSPAN13 (tetraspanin 13)
- TSPAN6 (tetraspanin 6)
- TXNRD1 (thioredoxin reductase 1)
- WASHC4 (WASH complex subunit 4)
- WNT5A (Wnt family member 5A)
- YME1L1 (YME1 like 1 ATPase)
